AB-82-EP26_10uM
Homo sapiens, Harmonizome dataset NIBR DRUG-seq U2OS MoA Box Gene Expression Profiles

Dose=10uM, 4-[1-[2-(Cyclopentylamino)pyrimidin-4-yl]-2-[3-(trifluoromethyl)phenyl]imidazol-4-yl]-1-methylpiperidin-4-ol, p38alpha MAPK Inhibitors targeting MAPK14 (Novartis, 10005638)

Link: https://pubchem.ncbi.nlm.nih.gov/compound/10005638
Set type: drug perturbation
Association: gene-drug perturbation associations by differential expression of gene following drug perturbation
Measurement: gene expression by RNA-seq

Increased expression (20):
- DHCR7 (7-dehydrocholesterol reductase)
- SH3D19 (SH3 domain containing 19)
- CST3 (cystatin C)
- FDPS (farnesyl diphosphate synthase)
- SCD (stearoyl-CoA desaturase)
- TMEM97 (transmembrane protein 97)
- FDFT1 (farnesyl-diphosphate farnesyltransferase 1)
- OCIAD2 (OCIA domain containing 2)
- NPC2 (NPC intracellular cholesterol transporter 2)
- ERG28 (ergosterol biosynthesis 28 homolog)
- SCN4A (sodium voltage-gated channel alpha subunit 4)
- CCL4 (C-C motif chemokine ligand 4)
- RAB32 (RAB32, member RAS oncogene family)
- MVD (mevalonate diphosphate decarboxylase)
- RPS18 (ribosomal protein S18)
- HTR3A (5-hydroxytryptamine receptor 3A)
- KRTAP2-3 (keratin associated protein 2-3)
- IL18 (interleukin 18)
- RPS28 (ribosomal protein S28)
- DAD1 (defender against cell death 1)

Decreased expression (23):
- TGM2 (transglutaminase 2)
- ID1 (inhibitor of DNA binding 1)
- CLPTM1L (CLPTM1 like)
- MYEOV (myeloma overexpressed)
- TPI1 (triosephosphate isomerase 1)
- FOXS1 (forkhead box S1)
- SLC2A1 (solute carrier family 2 member 1)
- SLC25A21 (solute carrier family 25 member 21)
- CAV1 (caveolin 1)
- RRM2 (ribonucleotide reductase regulatory subunit M2)
- HNRNPDL (heterogeneous nuclear ribonucleoprotein D like)
- DDIT4 (DNA damage inducible transcript 4)
- HDGF (heparin binding growth factor)
- TPM1 (tropomyosin 1)
- PRDX1 (peroxiredoxin 1)
- HNRNPC (heterogeneous nuclear ribonucleoprotein C)
- TIMM13 (translocase of inner mitochondrial membrane 13)
- SERPINH1 (serpin family H member 1)
- HSP90AB1 (heat shock protein 90 alpha family class B member 1)
- SHC1 (SHC adaptor protein 1)
- CRYAB (crystallin alpha B)
- CEP55 (centrosomal protein 55)
- SNX2 (sorting nexin 2)
